Organism: Homo sapiens
Source: Harmonizome dataset NIBR DRUG-seq U2OS MoA Box Gene Expression Profiles
Set type: drug perturbation
Association: gene-drug perturbation associations by differential expression of gene following drug perturbation
Measurement: gene expression by RNA-seq

Increased expression (2):
RNASEK PPM1F

Decreased expression (7):
PLK2, PRKAG1, ZNF276, MMP9, RGS10, UBE2D3, BMPR2

Set: AE-34-SK19_0.01uM
Dose=0.01uM, 3-{[(5-Chloro-3-methyl-1-benzothien-2-yl)sulfonyl]amino}benzoic acid, 6-Phosphofructo-2-Kinase/Fructose-2,6-Biphosphatase 3 (PFKFB3) Inhibitors targeting PFKFB3, PFKFB4 (Novartis, 56941306)
Link: https://pubchem.ncbi.nlm.nih.gov/compound/56941306
